Organism: Homo sapiens
Source: Enrichr library LINCS L1000 Chem Pert
Set type: genes differentially expressed after treatment with a drug or compound
Resource: https://clue.io/

Up-regulated or higher (62):
- BFSP2 (beaded filament structural protein 2)
- CD84 (CD84 molecule)
- CA12 (carbonic anhydrase 12)
- C6orf47 (chromosome 6 open reading frame 47)
- PIK3R3 (phosphoinositide-3-kinase regulatory subunit 3)
- ADCYAP1 (adenylate cyclase activating polypeptide 1)
- TFDP1 (transcription factor Dp-1)
- KLHL21 (kelch like family member 21)
- ATF7IP (activating transcription factor 7 interacting protein)
- DAXX (death domain associated protein)
- HFE (homeostatic iron regulator)
- CHRNG (cholinergic receptor nicotinic gamma subunit)
- CCDC144A (coiled-coil domain containing 144A)
- ATG9A (autophagy related 9A)
- STAT5B (signal transducer and activator of transcription 5B)
- ME2 (malic enzyme 2)
- KCNK10 (potassium two pore domain channel subfamily K member 10)
- REX1BD (required for excision 1-B domain containing)
- RPS6 (ribosomal protein S6)
- EXT2 (exostosin glycosyltransferase 2)
- PIGB (phosphatidylinositol glycan anchor biosynthesis class B)
- BOP1 (BOP1 ribosomal biogenesis factor)
- DNAJB5 (DnaJ heat shock protein family (Hsp40) member B5)
- ANP32A (acidic nuclear phosphoprotein 32 family member A)
- CIC (capicua transcriptional repressor)
- DPM2 (dolichyl-phosphate mannosyltransferase subunit 2, regulatory)
- BBX (BBX high mobility group box domain containing)
- PSME2 (proteasome activator subunit 2)
- CHIC2 (cysteine rich hydrophobic domain 2)
- CYP2D6 (cytochrome P450 family 2 subfamily D member 6 (gene/pseudogene))
- PLS1 (plastin 1)
- TRAPPC6A (trafficking protein particle complex subunit 6A)
- LSM14A (LSM14A mRNA processing body assembly factor)
- ZC3H7B (zinc finger CCCH-type containing 7B)
- CHRNA4 (cholinergic receptor nicotinic alpha 4 subunit)
- PROS1 (protein S)
- HEXA (hexosaminidase subunit alpha)
- OXCT1 (3-oxoacid CoA-transferase 1)
- ASB1 (ankyrin repeat and SOCS box containing 1)
- SKIC2 (SKI2 subunit of superkiller complex)
- CASP10 (caspase 10)
- ADH5 (alcohol dehydrogenase 5 (class III), chi polypeptide)
- BCLAF1 (BCL2 associated transcription factor 1)
- ACYP2 (acylphosphatase 2)
- SDHB (succinate dehydrogenase complex iron sulfur subunit B)
- NPRL3 (NPR3 like, GATOR1 complex subunit)
- CSNK2A1 (casein kinase 2 alpha 1)
- SOS2 (SOS Ras/Rho guanine nucleotide exchange factor 2)
- SPAG4 (sperm associated antigen 4)
- RASGRF1 (Ras protein specific guanine nucleotide releasing factor 1)
- ACTL7B (actin like 7B)
- CGGBP1 (CGG triplet repeat binding protein 1)
- BMP15 (bone morphogenetic protein 15)
- CSNK1G1 (casein kinase 1 gamma 1)
- VAT1 (vesicle amine transport 1)
- APBB2 (amyloid beta precursor protein binding family B member 2)
- MNAT1 (MNAT1 component of CDK activating kinase)
- BLCAP (BLCAP apoptosis inducing factor)
- MIR9-1HG (MIR9-1 host gene)
- RENBP (renin binding protein)
- DNASE1L3 (deoxyribonuclease 1L3)
- LYRM1 (LYR motif containing 1)

Down-regulated or lower (65):
HNRNPL, CCNC, KIAA0509, WSB2, FAM13B, CAPG, FXYD7, PKLR, TSLIG2, ENDOU, TMEM106C, TRPM3, INPP5B, ATRX, APRT, REEP4, TPD52L2, ARSD, GAL3ST1, SYNRG, SPTAN1, SMNDC1, AFF1, CPOX, COX6B1,
REEP5, NR4A3, CHML, APOBEC3B, IL12A, CHRNA2, CYP1A2, TDRD3, GART, NPEPL1, RABEPK, ID4, GNAT1, LRTM1, KNOP1, ZWINT, RPA1, GGA3, ALDH18A1, PATJ, TAF6, IREB2, FGF14, APOBEC3A, WNT7A,
COCH, HS6ST1, MAPRE3, AKT1, C6orf62, HSPG2, CAPZB, FAM234B, GUF1, ZXDB, RBM8A, CDKN2D, IL27RA, POU3F2, DPY19L2P2

Gene list: CPC014 VCAP 24H-BRD-K91047982-10.0
